Organism: Homo sapiens
Source: Harmonizome dataset NIBR DRUG-seq U2OS MoA Box Gene Expression Profiles
Set type: drug perturbation
Association: gene-drug perturbation associations by differential expression of gene following drug perturbation
Measurement: gene expression by RNA-seq

Increased expression (1):
- MYL6 (myosin light chain 6)

Set: CB-86-ME74_10uM
Dose=10uM, Sulindac, Non-Steroidal Antiinflammatory Drugs;NF-kappaB (NFKB) Activation Inhibitors;ABCC3 Expression Enhancers;ABCC1 Expression Enhancers targeting PTGS2, TTR, ABCC3 (Novartis, 1548887)
Link: https://pubchem.ncbi.nlm.nih.gov/compound/1548887
